Organism: Homo sapiens
Source: CM4AI KOLF21J CRISPRi Gene Perturbation Atlas, Harmonizome

Up-regulated genes (25):
ADGRB1, AHNAK2, ANKRD9, ATP8B4, C2orf78, CRYBA1, FAM86B2, IRGM, ISL2, LRRC75B, MIA, MYBPC1, NKPD1, PCDHGA9, PIP4K2B, PNMA5, RUNX3, STK31, TBXA2R, TMEM213, UNC5CL, UNC93A, USH1G, ZNF222, ZNF365

Silenced gene: TIMM10
